# Cd8 Regulate Ferroptosis Immunotherapy GSE128392 1

Organism: Homo sapiens
Source: Enrichr library RNAseq Automatic GEO Signatures Human
Set type: genes differentially expressed between conditions of a GEO RNA-seq study

Up-regulated or higher (250):
HLA-C, PRRT2, CASP4, ISG15, NCOA7, BTN3A2, LRRTM2, RAB43, TRIM22, HLA-A, APOBEC3G, GOLM1, BTN3A3, MX1, CD5L, SOCS1, MCTP2, HPS3, PCYT1A, RIGI, OPTN, DNPEP, TRAFD1, IL15, HLA-DMA,
SOCS3, CMPK2, RNF19B, PHACTR1, GIMAP2, PARP12, GSTK1, XAF1, BTN3A1, NUB1, PARP10, NNMT, TCF4, STAT1, HLA-DRA, GBP1, ATF3, IFITM3, PSMB9, CALCOCO2, GBP4, RP11-61L23.2, RFX5, CA13, HELZ2,
SETX, NMI, TCAF2P1, IL18BP, SYNE2, OAS1, DOCK10, CCND1, DDX23, C2, SFMBT2, CD47, CASP1, CARINH, ADAR, SP110, MAGEA11, GNB4, SP100, SMTNL1, TRIM38, OAS2, TRIM21, DRAM1, APOL1,
IFI30, IFITM1, FLT3LG, GBP1P1, PSME1, USF1, RBMXL1, B2M, DNAJA1, BATF2, SAMD9L, HLA-E, WDR25, TDRD7, ACSL5, TRIM56, FAM117B, GSDMD, NLRP3, MET, RALA, ANKFY1, TRIM69, OAS3, IFI27,
GCH1, C1R, DTX3L, DDX60L, PARP14, ECI2, USP33, GBP5, KREMEN1, HLA-DMB, ICAM1, LAP3, MOV10, NLRC5, MSRB1, SHFL, IKZF2, NBN, BMAL2, IRF2, NUDCD1, RHBDF2, PARP8, PSMB8, MYPN,
LGALS17A, HSPA8, SLC25A28, SLFN11, XRN1, ATP10D, SBNO2, RTP4, OGFR, TMEM229B, GPR158, C5orf15, CSF1, C1orf21, TAPBP, IFI35, CD74, ATP6V1B2, CASP7, IFNAR2, BOC, WARS1, GCLM, HLA-DPA1, BDKRB2,
SMG1P4, EDNRA, FBXO6, SETBP1, APOL3, SLC35F6, ERI1, PVR, SAMD9, PDCD1LG2, DDX60, STAT3, HLA-B, ZC3HAV1, TAP2, RP11-638I2.10, ERAP2, DHX58, IFI44, PLSCR1, IFIT5, HAPLN3, IFIT3, MOB3C, VPS9D1,
SLAMF8, TLR3, FAT4, APOL2, SLC15A3, HDAC4, PCGF5, IGFLR1, PMAIP1, SEPTIN4, CIITA, MYO18B, NREP, IFIH1, PANX1, PHF11, MLKL, ZNFX1, CDC42SE2, IL7, SAMHD1, TRANK1, TRIM25, RNF213, UBA7,
TNFSF13B, IFIT2, TRIM14, PPA1, IRF1, DYNLT1, IL15RA, SLC25A22, MYCBP2, PSMB10, GBP3, IFI16, TAP1, TNFRSF14, TAPBPL, TRIB2, UBE2L6, IRF9, HEG1, EIF2AK2, GBP2, LRCH2, CTSS, SLC12A7, SCN9A,
VMP1, AIM2, SP140L, PML, CASP8, ALPK1, BST2, TCAF2, STAT2, CNDP2, C1S, OASL, ERAP1, KCTD14, PATL1, APOL6, PSME2, KIAA1217, INSIG2, PLAAT4, JAK2, VEGFC, PARP9, USP18, FZD5

Down-regulated or lower (250):
AARS1, ABTB1, AC007192.4, ADAM19, ADAMTS16, ADGRG1, AFAP1, AKAP12, AKAP13, AL022397.1, AMIGO2, AMOTL2, ANKRD1, ANKRD11, ANKRD28, ANKRD33B, AQP7P1, ARB2A, ARHGEF2, ARL4C, ARMCX5, ASAP2, ATF4, ATP8B3, ATXN2L,
BCAR3, BMP6, C10orf71, CCDC28A, CCN2, CDC25B, CDC42EP1, CDC42EP2, CEBPG, CERK, CH507-42P11.8, CHAC1, CIT, CLN8, CLTCL1, CNOT12, COQ8A, CREB3L2, CSGALNACT1, CSNK2A1, CTC-260F20.3, CTC1, CTD-2287O16.1, CTH, CYP2S1,
CYTH3, DAQB-331I12.15, DEF6, DLG1, DMRTA1, DNTTIP1, DUSP4, EIF1AXP1, EIF3CL, EIF4EBP1, EMP1, ENC1, EPHA2, ERBIN, ERRFI1, ETV5, EVI2A, FABP5P7, FLYWCH1, FMNL1, FOXD1, FRMD6, FUT1, FXYD5, FZD2,
GABRE, GARS1, GJB2, GNB3, GOT1, GPSM2, GPT2, GRB10, GTPBP2, HAS2, HBEGF, HERPUD1, HES1, HHIP, HMOX1, HNRNPUL2-BSCL2, IER3, INHBE, IQGAP3, IRS1, IRS2, ISY1-RAB43, ITGA5, ITPRID2, JAG1,
JDP2, JMY, KCNG1, KDM4A, KDM5B, KDM7A, KIAA1671, KIF2C, KLF9, KMT5A, LAMB2, LAMB3, LONRF2, LRIG1, MAFK, MAML3, MAP7D3, MAPKBP1, MARF1, MAU2, MBD1, MBD6, MBNL2, MEF2D, MEX3C,
MICAL3, MOK, MT-ND2, MT-ND4, MT-ND4L, MT-ND5, MTATP6P1, MTRNR2L4, MYADM, MYC, MYCT1, MYLK, MYO10, MYZAP, NCEH1, NCKAP5L, NDE1, NLRP1, NOB1, NPR2, NR1D2, NRG1, NTN4, NUAK2, ODC1,
ORAI1, OTUD3, PC, PCK2, PDGFC, PDZD8, PGF, PLAU, PLD1, PLEKHG3, PLEKHM1, PLK2, PLXNA2, PMEPA1, PORCN, PPARD, PPDPF, PPT2-EGFL8, PRR11, PTX3, PXK, PYGB, RASA1, RGS3, RGS4,
RHBDF1, RHOF, RIMBP3B, RNF44, ROBO3, ROBO4, RP11-326A19.5, RP11-383G6.4, RP11-468E2.1, RP11-958N24.1, RPLP1, RTL10, RUNX2, RWDD2A, S1PR1, SARS1, SERPINB5, SERPINE2, SGPL1, SH3BGRL3, SH3RF2, SLC1A4, SLC1A5, SLC20A1, SLC35F2,
SLC39A13, SLC3A2, SLC43A1, SLC6A9, SLC7A11, SLC7A5, SMOX, SORBS2, SPTAN1, SPTBN1, STC2, SULT1A3, SVIL, TBC1D2, TBC1D8, TEF, TFAP2C, TFE3, TGFBR2, THAP3, TIMM44, TMC7, TNFRSF11A, TOM1L2, TOX2,
TRIB3, TUFT1, UACA, UBALD1, UBN1, ULK1, UNKL, USP54, VEGFA, VPS37B, WDR20, WNT5A, YY1AP1, ZFHX3, ZFP36L1, ZMIZ1, ZNF317, ZNF550, ZNF565, ZNF598, ZNF608, ZNF614, ZNF703, ZNF778, ZNF827

Study: GSE128392
